Organism: Homo sapiens
Source: Enrichr library RNAseq Automatic GEO Signatures Human
Set type: genes differentially expressed between conditions of a GEO RNA-seq study

Up-regulated or higher (250):
KLHL15, SLC35A2, SLC16A2, EGLN3, MUC4, LHFPL6, DIAPH2, APOE, PRRG1, PSMD10, CCDC144BP, CIDEB, RGS5, ZNF449, GPC4, ALG13, GPR143, CXorf38, SCGB3A2, PLPP2, AIG1, MAGEH1, MME, GRPR, NRK,
HSD17B10, TMEM64, MT1G, LAMP2, SYN1, RGPD1, RP2, SLC7A3, CFAP95, CA8, AC104131.1, ASMTL, UBE2A, MT1P3, EIF2S3, SLC25A6, LRRK1, SERPINB9, PHKA2, NXT2, WWC3, INPP5F, UPF3B, MX2, MT1F,
SLC2A14, STAG2, FAM199X, BEX5, GPM6B, PDZD4, GPKOW, SLC44A3-AS1, PROS1, RAP2C, TNFSF9, SLC25A3P1, DAZL, SQLE, CLU, CEBPZOS, NECTIN2, USP11, TFE3, FAM90A12, MCTS1, RENBP, RGPD2, IGFBP4, DMD,
BBS9, TCEAL4, HMGB3, HSPA2, CTPS2, PJA1, RBM46, SMIM10L2A, THEM6, PIGA, GAN, MX1, NLRP7, GEMIN8, SAT1, TCEAL9, CFLAR, JPH4, RAB9A, NLGN4X, PCYT1B, TCEAL3, SULT1A1, EIF1AX, ELK1,
JADE3, TUBB4A, HPRT1, ZNF75D, NEBL, PNP, FAR2P4, ARRB1, RPS6P12, TIMM17B, PRPS1, TMEM47, TUBBP5, ZFP41, SHROOM2, MAGEA6, RUBCNL, PRDX4, PQBP1, DDR2, TMEM106C, GARIN5A, ANOS1, HS6ST2, AC016577.1,
GPC3, TRDN, STEEP1, TDRP, ARAF, RTL8A, ATP6AP2, NDUFB11, ICA1L, FAM20A, POLA1, SEPTIN6, HPGD, SLC7A8, UBBP4, USP9X, ACSL4, RBM10, HHLA1, ADGRG2, ADCY8, EMC10, RBBP7, RFLNB, SMARCA1,
AP1S2, CLN8, SLC25A5, MTMR1, MID1, XIAP, BEX3, ZDHHC9, USP51, SH3KBP1, C13orf42, RP11-583F2.1, PLD3, MT2A, ACOT11, SLC6A8, PIPOX, NHS, MORF4L2, CADM4, CUL4B, APELA, PLS3, DCLK1, PDHA1,
GPRC5C, APOO, PGRMC1, CRABP2, NKAP, LRIF1, NAP1L3, MBTPS2, NEFL, PMEL, ZNF572, LYNX1, IGSF1, STK26, MECP2, PIR, CNMD, MAGEA5P, LRCH2, RIPOR2, MED14, MAGEA4, FGF13, PIM2, TCEAL2,
ZNF736, PPP1R2P10, PHF6, CSTF2, ZBTB33, MSMO1, IDH3G, GAP43, B3GNT2, DCAF4, SSR4, LUZP2, NLRP2, ACOT9, ZMAT4, PLP1, TCEAL8, HTR7, SYT3, TSPAN6, MAGEL2, ABHD12B, RNF128, RPL39, MOSPD2,
TENT5B, PCDH11X, KDM8, GYG2, GABRP, AC007326.1, LY6E, HCCS, AIFM1, BLVRB, SERPINB4, OCRL, BCAP31, CASK, MID1IP1, PRPS2, PWWP3B, MYCN, FUNDC1, MYH14, ATXN3, GK, MTM1, RAB17, TAB3

Down-regulated or lower (250):
AASS ABCF2 ABLIM1 AGAP3 AGK AHSA2P AK4 AKAP9 AKR1B1 ALDH1L2 ANKIB1 ANKLE1 ANKRD36 ANO9 AP1G2 ARGLU1 ARHGEF34P ARHGEF40 ARHGEF5 ARMC10 ARPC1A ASNS ASPNAT ATP5MF ATP6V0E2
ATXN7L1 BNIP3 CACNA2D1 CALD1 CALU CAPZA2 CASD1 CASP2 CAV1 CBS CDK14 CDK6 CEP152 CER1 CHCHD3 CLDN12 CNTNAP2 COCH COL1A2 COL26A1 COL27A1 COL9A3 COPS6 CPNE7 CPSF4
CTAGE15 CTD-2192J16.17 CTD-2554C21.2 CUL1 CUX1 DDX11 DDX12P DDX17 DENND11 DLD DMTF1 DNAJB6 DNAJC2 DNM1 DOCK4 DTX2 DUSP22 EFNB2 EIF4H ELAPOR2 EME2 ENGASE ENOSF1 EPHA1 EPHB4
ETS2 EXOC4 EZH2 FAM131B FAM156A FAM219B FAM3C FAM86DP FAR2P2 FASTK FGF19 FGF8 FIS1 FNDC3A FOXB1 GATAD1 GATD1 GIGYF1 GLB1L3 GLUD1P6 GNAI1 GOLGA8A GOLGA8B GPC2 GSTK1
GTF2I GTF2IP1 GTPBP10 GXYLT1 HBP1 HERC2P2 HIP1 HP1BP3 IFRD1 IMPDH1 KCTD15 KDM7A KHDC4 KLHDC10 KMT2E KRIT1 L3MBTL1 LAMB1 LENG8 LIMK1 LMBR1 LMTK2 LRRC4 LRRC61 LRRN2
LSM8 LTB4R LUC7L2 MAN2C1 MAT2A MCM7 MDH2 MEST MET MINK1 MKLN1 MKRN1 MRNIP MTPN MUC3A NADK NAMPT NCAPG2 NDUFA5 NNAT NOM1 NPTX1 NSUN5P1 NTS NUB1
ODC1 OGT PABPC1L PAXIP1 PCCB PDAP1 PDIA4 PEX1 PGGHG PIF1 PIGQ PILRB PITX2 PLOD3 PNISR PODXL POLA2 POLR2J3 POM121C PON2 PPP1R9A PTPN12 PTPN21 PTPRZ1 PUS7
PYGL RBBP8 RBM25 RBM28 RCC1 RCC1L REPIN1 RHEB RHPN1 RP11-22B23.1 RSBN1L S100A11 SCCPDH SEMA3A SH2B1 SLC12A9 SLC25A13 SLC35B4 SLC37A3 SLC6A15 SMARCC2 SMG9 SMIM14 SMO SMURF1
SND1 SPPL2B SPTBN2 SRI SRPK2 SSBP1 STAG3 STAG3L2 STAG3L3 STAG3L5P STMP1 STX16 SYNJ2 SYPL1 TAF6 TCAF1 TEN1-CDK3 TES TMEM209 TMEM63A TNPO3 TRIB2 TRIM24 TRIP6 TSPAN12
TTC3 UBE2H UBE3C WASL WDR27 XRCC2 YWHAG ZC3HAV1 ZIC2 ZKSCAN1 ZNF208 ZNF257 ZNF280D ZNF3 ZNF331 ZNF542P ZNF559 ZNF655 ZNF664 ZNF767P ZNF783 ZNF788P ZNF844 ZNF878 ZYX

Gene list: Del 7Q Shwachman Diamond GSE118372 1
Study: GSE118372
